CRCGN015_HEPG2_48H:O05
Homo sapiens, Harmonizome dataset Carcinogenome Chemical Perturbation Carcinogenicity Signatures

UnTrt perturbation at 48 h in HEPG2 (Carcinogenome)

Set type: small molecule perturbation
Association: gene-small molecule perturbation associations by differential expression of gene following small molecule perturbation
Measurement: gene expression by L1000 assay

Increased expression (5):
- PACSIN3 (protein kinase C and casein kinase substrate in neurons 3)
- SNX11 (sorting nexin 11)
- SLC37A4 (solute carrier family 37 member 4)
- TFDP1 (transcription factor Dp-1)
- SGCB (sarcoglycan beta)

Decreased expression (9):
- CTNNAL1 (catenin alpha like 1)
- MCUR1 (mitochondrial calcium uniporter regulator 1)
- CDC20 (cell division cycle 20)
- STAT1 (signal transducer and activator of transcription 1)
- JMJD6 (jumonji domain containing 6, arginine demethylase and lysine hydroxylase)
- MAFF (MAF bZIP transcription factor F)
- CCNH (cyclin H)
- TRAPPC3 (trafficking protein particle complex subunit 3)
- PDZD2 (PDZ domain containing 2)
